SARS-CoV MA15_Day7-C57BL6_None_GSE51386
Homo sapiens, Harmonizome dataset GEO Signatures of Differentially Expressed Genes for Viral Infections

Study: GSE51386
Link: http://www.ncbi.nlm.nih.gov/geo/query/acc.cgi?acc=GSE51386
Set type: virus perturbation
Association: gene-virus associations by differential expression of gene following viral infection
Measurement: gene expression by microarray

Increased expression (300):
EEF1G, TRIM25, ALKBH4, PARP14, MTPN, LITAF, SLAMF9, MED24, MRPS16, TAOK3, TK1, UCHL5, MITD1, TCP11L1, TMEM183A, EIF2S2, UBE2D3, RFC4, RFWD3, EXO1, H2AC1, CD2BP2, MSR1, NUP93, NAGLU,
ZBTB25, AP2S1, TUFM, MRPL40, AHCY, ELOA, SLC16A6, PIGA, DCTN5, DCP2, NAMPT, H2AC14, ZDHHC21, SHOC2, PFKP, MRPS24, EDEM1, PNP, USP14, LSM12, SNX10, RANBP1, UBQLN1, LMNB1, ELP6,
CENPL, ABTB2, ASF1B, GPR88, PRELID3B, HMGA1, TKFC, NUP160, UBE2L3, IFIT1B, NMT1, GTF2F1, KPNA3, UCHL3, ASH2L, RGS16, RIGI, CDCA3, UTP14A, UQCRC1, RPSA, ITGB1BP1, RWDD1, EXOSC6, SCLY,
PGAM1, RIOK3, TXNDC5, FKBP2, EIF3A, AAAS, RNF126, NHLRC3, TARM1, SEC11A, AIDA, AK2, ARID5A, EIF3C, TPD52, SHMT1, LRRC25, GMPS, USF1, DYNC1LI1, TIPE1, CCDC34, GLB1, BRCA1, GCNT1,
WDHD1, RARS1, DHFR, PSAT1, DUSP6, NME2, PDCD1, SPC24, CHAF1A, CCNB1, PSMC5, DCTPP1, KRT18, NMNAT1, TSEN54, ZBTB45, PSMD2, USP42, FZR1, DCAKD, MED19, IFIH1, UTP11, TAPBP, CCNE1,
AUH, PKMYT1, EDEM2, PRR11, PSMA5, CHIT1, METAP1, E2F1, TICRR, IFI44, MLEC, TAMM41, EIF2AK2, EMC2, PGD, PRMT2IP, PRIM1, NUBP1, SNX18, DSN1, FCGR1A, TPX2, CSTF3, TGFBI, TMEM167A,
TP53RK, FUCA1, MRPL15, EMC8, MCM6, EIF4E2, SERPINB9, PSMB10, PSMB7, HIF1A, ECT2, NT5C, MLLT11, TTC39B, TCIRG1, RNF213, BIN3, CCL4, BATF, PKM, THUMPD3, ETV6, SARNP, DAXX, PTP4A2,
PIGS, PSMA1, USP25, ACOT8, GAPDH, MCM10, USP37, HROB, UBA7, CDCA4, RFC5, NUP205, EIF2S3, NUS1, MRPL21, LGALS1, MLKL, SLC75A1, FEN1, CCDC22, CCL2, MIS12, GOSR1, RNF149, CST7,
EIF1AD, WDR12, PRIM2, DDX60, LRRC4, TRMT6, CDCA2, HLA-A, NOA1, DNM1L, EMP3, S100A10, PHKG2, BAX, TXNDC9, PSMB8, G3BP1, ZDHHC6, TAF1C, BLMH, E2F3, CNOT9, MASTL, PSMD6, PIP5K1A,
POP4, MRPS22, ATP5PB, JAK2, PYCARD, OAS3, FIRRM, MMP25, MRPL54, TLR3, DTX4, UMPS, PARG, PSTPIP1, CAPZB, CASP4, MTMR9, GOLM1, MRPS23, KNTC1, SYCE2, KMT5A, NUF2, E2F8, POLR3C,
MAGT1, OLA1, TNFRSF4, DESI2, PRSS22, TRIP13, CORO2A, CXCL16, IFI16, NT5C3A, GBA1, KIF4A, ZMAT2, TNFRSF1B, STING1, EXOSC3, SRPK1, COX18, SNRPF, WDR86, TLR2, COPS6, CFAP36, DCTN3, DTYMK,
UBE2J1, ODF2, MRPS18A, PRC1, UBE2C, NUP54, CLN8, GNPTAB, MTHFD2, TBC1D9, COQ7, ABHD15, MOGS, SHKBP1, ECE2, THG1L, DNAJB11, OXSM, SFRP1, ATP6V0A2, VDAC2, MRPL19, HAUS7, CCNF, PARP9

Decreased expression (300):
USP28, PPM1B, POLR2M, SOX11, HNRNPH3, SZT2, GRB7, PFKM, PGRMC1, NUAK1, THRA, PRRG1, NRN1, BNIP3L, RNF215, AASS, MAP3K4, DEGS1, FAM3A, CAV2, CSAD, CRIM1, ARHGAP12, AFG1L, ARHGEF15,
OAT, PRKCI, EIF4A2, TOX3, BEX1, EMC7, EFEMP1, TIMP2, AGTR1, SLCO4C1, ZNF655, STARD8, AK8, SGCE, LMBRD1, ERG, CTSF, KIT, NDEL1, TCEA3, P2RY1, DOCK9, MGST1, SIPA1L1, MMRN2,
C4orf33, LYZ, PHAF1, SNRK, PTTG1IP, MIA3, CCPG1, KRT23, SUCLG2, GPR155, ZNF717, CMTM8, FYCO1, ZMYM6, TMED4, BRAF, CEP70, NHSL1, AKAP7, GLT8D1, PHETA1, CDC50B, MFAP3L, INSR, LYRM2,
SORD, ACOX2, ZBTB4, CPNE5, HEXIM1, ZNF471, EMP2, MYO10, OSBPL2, MAPK3, RWDD3, APH1B, SS18, SYNM, SLCO2B1, TMEM9, ENPEP, TMEFF2, CLK1, COX6A1, SELENOF, VEZF1, PNMA1, SMARCA2, CREBL2,
THBD, FBXL3, DPY19L4, DCTN6, ITPRID1, MYL12A, NET1, ARHGEF17, PDP1, NUDT7, RECK, CAB39L, RBP1, SERTAD2, CADPS2, BRWD1, MT-ND4L, GOLGA4, RBBP9, METTL26, KLHL17, RNASE4, ZNF318, RPL22, ST3GAL5,
FGD5, GARRE1, CREBBP, KCTD14, HOXA1, ECHDC2, POLR3GL, CNST, MED28, HEPACAM2, SNX33, DNAAF4, PRPF6, TMEM220, ZNF277, VTI1B, BAZ2B, CCDC85B, RREB1, TMEM59, ZSCAN30, DENND3, EGFLAM, GNA11, GNAQ,
MTSS1, MFHAS1, CHRDL1, AGPAT5, BAMBI, MIB1, PEA15, PLTP, MYO6, GLE1, PNKD, RFTN2, TMEM14A, CUL9, HCFC1R1, RUSF1, UTRN, ALDH6A1, HMBOX1, SESTD1, SSPN, COBLL1, RAPGEFL1, ABCD3, ETS2,
CLEC14A, ZNF250, RTKN2, NAXD, LIN52, KIDINS220, VLDLR, PPP1R14A, FTO, PATZ1, STK25, RHOQ, GYPC, CTNNB1, COQ5, MKNK1, ZNF433, PLP1, STRBP, SPMIP4, PI4KA, MGLL, MTMR12, DNAJC28, NHLRC2,
FBXO30, FAM120B, DELE1, COQ9, SLC16A7, PLEKHA5, MIPOL1, RBM5, APPL2, ZNF22, ACADM, TMCC3, RBMS3, NR3C2, IMP3, PRKAR2B, RGMA, LPIN1, DDRGK1, SASH1, DHX40, SHLD2, KCNS3, TM4SF1, AHR,
HACD3, HOATZ, CD300LG, VSIG10, PCDHB16, OGN, PIK3IP1, TP73, METTL17, YPEL3, SEPTIN4, HFE, OPA1, MAT2A, NPNT, C2CD2L, EPS15, DAZAP2, STRN3, ZNRF3, MAP3K5, GDF1, SVIL, SYNRG, TRPC6,
LOC100129361, GCGR, KDR, SLC48A1, BKGD, EPDR1, CYTL1, PEX13, VEGFB, MAT2B, PIPOX, LAS1L, KRR1, BRD1, SPECC1L, GPHN, CCDC174, MARVELD1, PGAP4, ZNF32, MAPT, NRDC, RDM1, ZSCAN12, PRUNE1,
SLC30A1, FOXJ2, MNT, SIGLEC8, ZBTB35, FAM117B, PDE4A, CDC14B, TMEM109, MSL1, VSNL1, SERINC3, C5orf24, ZMYND11, UBR1, CYP4V2, NAV2, RTN1, CDADC1, BTRC, TSACC, ITGA8, IARS2, MRFAP1, ARSA
